Organism: Homo sapiens
Source: Enrichr library LINCS L1000 Chem Pert
Set type: genes differentially expressed after treatment with a drug or compound
Resource: https://clue.io/

Up-regulated or higher (50):
- DTL (denticleless E3 ubiquitin protein ligase adapter)
- C2CD5 (C2 calcium dependent domain containing 5)
- CDH3 (cadherin 3)
- KAT7 (lysine acetyltransferase 7)
- PMP22 (peripheral myelin protein 22)
- EPS8 (EGFR pathway substrate 8, signaling adaptor)
- HTR5A (5-hydroxytryptamine receptor 5A)
- BTF3P11 (basic transcription factor 3 pseudogene 11)
- ADH5 (alcohol dehydrogenase 5 (class III), chi polypeptide)
- KHDRBS3 (KH RNA binding domain containing, signal transduction associated 3)
- EMC7 (ER membrane protein complex subunit 7)
- ZNF821 (zinc finger protein 821)
- FAM149B1 (family with sequence similarity 149 member B1)
- RARB (retinoic acid receptor beta)
- COPZ2 (coat protein complex I subunit zeta 2)
- MAIP1 (matrix AAA peptidase interacting protein 1)
- UBQLN2 (ubiquilin 2)
- CCL25 (C-C motif chemokine ligand 25)
- AP2S1 (adaptor related protein complex 2 subunit sigma 1)
- FBXO9 (F-box protein 9)
- NPBWR2 (neuropeptides B and W receptor 2)
- WASHC3 (WASH complex subunit 3)
- PNLIPRP2 (pancreatic lipase related protein 2 (gene/pseudogene))
- CLDN7 (claudin 7)
- NOS3 (nitric oxide synthase 3)
- ASRGL1 (asparaginase and isoaspartyl peptidase 1)
- ARID5B (AT-rich interaction domain 5B)
- CEP72 (centrosomal protein 72)
- ZNF83 (zinc finger protein 83)
- CCL18 (C-C motif chemokine ligand 18)
- SNCA (synuclein alpha)
- DRD2 (dopamine receptor D2)
- DYNC2LI1 (dynein cytoplasmic 2 light intermediate chain 1)
- EDEM2 (ER degradation enhancing alpha-mannosidase like protein 2)
- PHKB (phosphorylase kinase regulatory subunit beta)
- UBE2C (ubiquitin conjugating enzyme E2 C)
- MNAT1 (MNAT1 component of CDK activating kinase)
- DNAH9 (dynein axonemal heavy chain 9)
- EPOR (erythropoietin receptor)
- AQP1 (aquaporin 1 (Colton blood group))
- CTF1 (cardiotrophin 1)
- PRY (PTPN13 like Y-linked)
- CBLL1 (Cbl proto-oncogene like 1)
- IL27RA (interleukin 27 receptor subunit alpha)
- ST3GAL6 (ST3 beta-galactoside alpha-2,3-sialyltransferase 6)
- RBM15B (RNA binding motif protein 15B)
- HSD17B11 (hydroxysteroid 17-beta dehydrogenase 11)
- AURKA (aurora kinase A)
- LRPAP1 (LDL receptor related protein associated protein 1)
- ADCY2 (adenylate cyclase 2)

Down-regulated or lower (14):
- MPP3 (MAGUK p55 scaffold protein 3)
- EHMT1 (euchromatic histone lysine methyltransferase 1)
- ADAM17 (ADAM metallopeptidase domain 17)
- PHGDH (phosphoglycerate dehydrogenase)
- MAPKAPK2 (MAPK activated protein kinase 2)
- ARID3B (AT-rich interaction domain 3B)
- APIP (APAF1 interacting protein)
- CCL5 (C-C motif chemokine ligand 5)
- ANO10 (anoctamin 10)
- MELK (maternal embryonic leucine zipper kinase)
- HSPH1 (heat shock protein family H (Hsp110) member 1)
- ADAMTS7 (ADAM metallopeptidase with thrombospondin type 1 motif 7)
- ACSBG1 (acyl-CoA synthetase bubblegum family member 1)
- CTSE (cathepsin E)

Set: CPC019 PC3 6H-BRD-K33720404-10.0
